FLT4 knockdown 96h HA1E
Homo sapiens, Enrichr library L1000 Kinase and GPCR Perturbations

Set type: genes differentially expressed after knockdown, knockout, mutation or overexpression of the named gene
Resource: https://clue.io/

Up-regulated or higher (300):
ABCB1 ADAMTS2 ADAMTS20 ADCY9 ADGRE3 ADH1B ADTRP AGBL3 ALB ALDOAP2 ALDOB ALX3 AMELX ANKH ANKRD36BP2 AP4E1 AP4M1 APOBEC3G APP AQP8 ASB4 ASMT ATF5 ATP10D ATP1B4
ATP6V1H ATXN3L ATXN7L3B AVPR1A BPIFA1 C6orf120 CABIN1 CACNG1 CAMP CASQ1 CAV3 CCAR2 CCDC144A CCDC88A CDIP1 CDK2 CDKL1 CDKN1A CDY1 CELA2A CERS4 CFB CHM CILK1 CLCA3P
CLCN2 CLEC2D CMKLR1 CNOT4 CNTN5 CNTNAP3B COG7 COPE CRCP CUL1 CYB561 CYB5R4 CYTH2 DBF4B DCLRE1C DCP2 DENND2D DGCR6L DIO1 DKFZP434C153 DMD DNAJC22 DOCK2 DOCK3 DOCK9
DOP1B EFR3B ELAC1 ELL ELSPBP1 EPS15L1 ERC2-IT1 FAM13C FAM76A FBXO4 FBXO40 FKBP15 FLJ21369 FLJ42627 FNDC3A FOXD3 FOXK2 FOXL1 FOXRED2 FTH1P5 FUT6 GAB2 GABRG3 GCM2 GINS4
GNL3L GPATCH2L GPHN GPR22 GPR75 GUCA2B H1-5 H2AC11 H2AC17 H2BC11 H4C1 H4C7 HCAR3 HES2 HIF3A HOXA4 HP HS3ST2 ID2 IFNA8 IGH IL13RA1 IL26 INSL5 INVS
IRF2BP1 IRF5 ISOC1 ITFG2 ITGB1 ITIH4 KHDC1L KIF1C KIF4A KNL1 KREMEN2 KRT31 KRT37 KRT85 KRTAP4-7 KRTAP9-9 LGALS13 LILRA4 LOC100127886 LOC100131298 LOC100131510 LOC100272216 LOC100287387 LOC1720 LOC282997
LOC51145 LOC729799 LONRF3 LPAL2 LPAR2 LRP12 LRRC37BP1 LYRM1 LYST MAGEB3 MAGEB4 MAGEH1 MAGIX MAN1A2 MAT1A MCF2L MEAK7 MED12 MED14 MEP1B MINDY2 MLF2 MLNR MOS MROH9
MUS81 MYH2 MYL2 MYOM1 MYRF NAA40 NEB NFATC2IP NHERF2 NKX2-5 NPY2R NRIP2 OCLN OPRM1 OR10C1 OR2B6 OR2J2 OR2S2 OR3A2 P2RX3 PAFAH1B1 PAFAH2 PAQR5 PARVA PAX3
PAX9 PCSK2 PDE12 PDE6C PDPN PGM5 PLCH1 PNLIP POLR2J PPEF2 PPIAL4A PPP1R3A PPY PRKD3 PTH PTPN3 PTTG2 RAB26 RABGAP1L RAD51D RAP1A RARS2 RAVER2 REL RHD
RNF31 RNF34 RNFT1 RPL27 RPL3 SAGE1 SBSPON SCD SCRN3 SEC63 SH3BP5 SHANK2 SHC1 SIK1 SLC18A3 SLC25A10 SLC25A30 SLC25A46 SLC35C1 SLC4A10 SLC6A6 SLC7A2 SMC1A SMIM7 SMIM8
SOS2 SPATA2L SPATA31C2 SPG7 SPO11 SPRING1 SRD5A3 SRPK3 STAG3L1 STEAP1 STK10 STX6 SULT1A1 SUPT7L TAF7 TBC1D10B TBC1D8B TBX1 THRB THTPA TLR5 TMT1A TNN TREH TRIP11
TRMT44 TSPAN2 TTLL5 UBR5 UNC45A VHL VN1R1 WARS2 WASL WDR55 WIZ ZCCHC14 ZFYVE26 ZNF254 ZNF355P ZNF391 ZNF407 ZNF41 ZNF467 ZNF471 ZNF614 ZNF674 ZNF75D ZNF81 ZXDB

Down-regulated or lower (300):
AAGAB, AASDHPPT, ABCG4, ACADVL, ACHE, ACSM3, ACTB, ACTL7B, ACTR1B, ADSL, AFM, AIMP1, ALG8, ALLC, ALOX12B, ANKRD34C, AP4S1, APBA1, APEX1, APOL2, APOL6, ARL8B, ARMC8, ARPP19, ASIC3,
ASPHD1, ATG13, ATP1B1, AUNIP, BABAM1, C1orf21, C1orf216, C2CD5, C9, CACNA1A, CACNA1B, CCDC134, CDK1, CDK5R1, CDKN2B, CHML, CHRDL1, CHRNB1, CLEC1B, CLPP, CLSTN3, COLQ, COPS2, COPS6, COX11,
CRYGC, CRYGD, CSE1L, CUEDC2, CYLD, CYP3A43, DALRD3, DARS2, DDHD2, DDX18, DDX19A, DDX5, DESI1, DHRS11, DHX29, DKC1, DLX6, DPYSL4, DRICH1, DVL1, DVL2, EEF1A1, EFCAB6, ENDOU, ENOSF1,
ENPP4, ENTPD6, EPHX3, ERAL1, EXOC3, EXOSC8, FAM114A2, FAM149B1, FAM174C, FAM204A, FBXL5, FGB, FGF17, FGF3, FRMPD1, FRS3, FSTL1, FSTL4, FTCD, GAS2L1, GCGR, GDF11, GEMIN2, GGCT, GLP1R,
GLRX3, GNRH2, GOLIM4, GP5, GP6, GPN2, GPR45, H3-4, HDHD5, HGH1, HLA-C, HLA-DMA, HMGXB3, HPF1, HSPBP1, HYAL3, IGHV5-78, IKZF4, IL12B, IRGC, IRS4, KCNAB3, KCNC3, KCTD2, KDM1A,
KIF20B, KLKB1, KRT81, KSR1, LAMA1, LARS2, LAS1L, LDHB, LDHC, LGALS1, LHB, LIME1, LMF2, LOC100129648, LOC157562, LOC283683, LOC79999, LRP1, LRP5L, LSM3, LSM5, LTC4S, LYPLA2, LYPLA2P1, LYRM4,
MACO1, MADCAM1, MAP3K9, MBD3, MCAT, MDFI, ME3, MED8, MEG3, MELTF, MIOS, MOGS, MORF4L1, MRPL17, MRPS18B, MRPS18C, MYBPC3, NCDN, NCLN, NDUFS1, NLGN4Y, NME1, NOL6, NOP56, NOS2,
NOVA1, NSFL1C, NUP54, OGFOD2, OR1F2P, PADI1, PCBP3, PCSK7, PDE1C, PDHB, PEAK1, PES1, PFDN1, PHF8, PHLDB1, PIN1, PIN1P1, PISD, PIWIL1, PKP3, PLEKHA5, POMGNT1, POMT1, POTEKP, POU6F1,
PPP2R1B, PPP4C, PPP4R1, PPP4R3B, PRKAB1, PRM1, PROCR, PRSS53, PSPN, PTTG3P, PUM3, PWP1, PZP, R3HDM2, RAI2, RAN, RBM34, RBX1, RCL1, RPL24, RPL26, RPL9, RPLP1, RPS28, RRP7A,
RTEL1, RTN4, SFXN3, SHBG, SIGMAR1, SLC25A16, SLC25A17, SLC25A22, SLC2A1, SLC2A5, SLC5A5, SLC9A5, SLC9A7, SLCO1B3, SNPH, SOX1, SPP2, SPPL2B, SPX, SSBP1, SSTR1, ST3GAL4, STARD3, STK38, STX2,
SULT4A1, SYNGR4, TADA3, TBC1D22A, TDRD7, TEX261, TGM3, TLR6, TM4SF1, TMEM222, TMEM50A, TMF1, TOMM40, TRAPPC3, TRIM9, TRIP4, TTC17, TTLL1, TTTY15, TUBB3, TUBB6, TUBG1, TUSC2, UBC, UBL4A,
UMPS, URB2, VCPIP1, VWA7, VWA8, WDR59, WIPI2, YBX3, YOD1, ZDHHC3, ZFP64, ZNF174, ZNF185, ZNF337, ZNF35, ZNF384, ZNF484, ZNF552, ZNF576, ZNF593, ZNF639, ZNF821, ZNRF4, ZW10, ZWILCH
